Genes Up-Regulated In Myotonic Dystrophy 2 Markers In Human Biceps Brachii GSE37084
Homo sapiens, Enrichr library HDSigDB Human 2021

Study: GSE37084
Set type: gene signatures collected for Huntington's disease research
Resource: https://www.hdinhd.org/

Genes (400):
A1BG, ABLIM1, ACAN, ADGRF3, ADORA3, AFAP1L2, AGTPBP1, AHCYL2, AIF1L, AKR7A2, AKR7A3, AKR7L, ALDH6A1, ALDOA, AMZ1, ANK3, ANLN, AOC3, AP2B1, ARG2, ARHGEF3, ARK2C, ARL6IP4, ARMCX4, ASPH,
ATP1B4, ATP5F1C, AVIL, BAMBI, BATF3, BCL7C, BOLA3, BPIFA1, BTN2A1, BTN2A2, BTN2A3P, C2CD4C, C4A, C4B, C4B_2, CADM1, CAMK2B, CAMK2G, CAMKK1, CARD14, CATSPER2, CAVIN3, CCDC136, CCDC183, CCL25,
CD101, CD164L2, CD22, CD8A, CDC42BPB, CDH2, CDHR2, CEL, CERS5, CHD1L, CHGB, CHI3L1, CHRM2, CIMIP2A, CLCNKA, CLCNKB, CLPB, COL16A1, COL19A1, COL24A1, COL25A1, COLQ, CPED1, CPNE6, CPNE8,
CPSF4L, CSN2, CSNK1G1, CTTN, DCTN1, DDX11, DDX11L8, DDX12P, DHTKD1, DHX37, DNA2, DNAH11, DNAJB13, DNAJC4, DSC2, DSC3, DTNBP1, DYNC2H1, EBF2, EDA2R, EFCAB7, EFR3B, ENTPD2, ERAS, ERBB3,
ERN2, ETDA, ETDB, ETDC, F11, FAM107B, FAM110B, FAM110C, FAM114A1, FAM120C, FAM174B, FBXO41, FCGBP, FCRL3, FCRL5, FEZ2, FGD6, FGFR4, FGG, FOXN4, FSD1L, FST, GALNT13, GALNTL6, GAS2L1,
GCNT2, GIMAP5, GNPTAB, GPSM3, GRIN2D, GSAP, GSK3B, GUCY1B2, HECTD4, HOOK2, HPGD, HPS1, HSF1, HTR2B, IDH3B, IFIH1, IGFL2, IGFL3, IGFL4, ILF3, IRF7, ITGB1, ITIH4, JAK2, JAZF1,
JMJD7-PLA2G4B, KANK1, KCNK2, KHDC1, KHDC1L, KIF14, KIF7, KISS1, KLF1, KRABD3, KRT17, KRT81, KRT83, KRTAP10-1, KRTAP10-10, KRTAP10-11, KRTAP10-12, KRTAP10-2, KRTAP10-3, KRTAP10-4, KRTAP10-5, KRTAP10-6, KRTAP10-8, KRTAP10-9, L1CAM,
LDB3, LDHB, LETMD1, LIMCH1, LMF1, LMO7, LPCAT3, LRP1B, LRP2, LRRC18, LRRC27, LRRK2, LRRN4CL, LRTM3, MACROH2A1, MAD1L1, MAFG, MAGEA10, MAGEA11, MAGEA3, MAGEA4, MAGEA6, MAGEA8, MAGEA9, MAGEA9B,
MAN2C1, MAP4K4, MAPK12, MARF1, MBNL2, MBOAT7, MCF2L, MED7, MELK, METAP1D, MINK1, MPO, MRC2, MRPS7, MRTFB, MSANTD1, MSI2, MSRB1, MTX3, MUSTN1, MXRA8, MYCBP2, MYL2, MYO15A, MYOM1,
NADSYN1, NAGS, NARF, NCOR2, NFIX, NGEF, NPAS2, NPY6RP, NR3C2, NRP2, NUF2, NUP205, OR2L13, OR4N2, OR4N4, OR4N4C, OR52N2, OR9Q2, OSBPL7, OSTN, OXT, PACRGL, PAH, PAPOLA, PARVB,
PCYOX1L, PDE2A, PDE6H, PDIA6, PDLIM5, PDP1, PEX5L, PFKFB2, PHKA1, PHOSPHO1, PHYHD1, PIEZO1, PLA2G4B, PLA2G4C, PLAU, PLEKHA7, PLXND1, PNMT, PPP6R1, PREPL, PREX1, PRKD1, PROZ, PSMC5, PTCD2,
PTCH1, PTPN2, PTPN21, PTPRN, PTPRN2, R3HDM2, RASEF, RASSF9, RCBTB1, RDH13, RELT, RGS16, RIMS1, RIN3, RNF167, RORC, RPS6KA2, RPS6KA5, RPS6KA6, RTN1, RTN4RL2, RTTN, RUMY1, RUMY2, RUMY3,
RUMY4, RYR2, SAA4, SAG, SBF2, SCAMP4, SCPEP1, SERINC2, SESN3, SGSM1, SH3BP1, SH3BP2, SLC12A7, SLC16A9, SLC17A1, SLC25A17, SLC2A7, SLC2A8, SLC34A1, SLC3A1, SLC52A1, SLC52A2, SLC5A11, SMCO4, SNHG15,
SNHG20, SNX1, SNX15, SNX22, SPARC, SPEG, SPN, SPPL3, SPTLC2, SRGAP2, SSBP4, STAB1, STAT6, STK32C, STRC, STRCP1, SVIL, SYNPO2, TAS1R1, TBC1D10A, TBC1D32, TBXAS1, TCF25, TDO2, TEAD1,
TENM2, TEPSIN, TEX13C, THBS1, TIMD4, TIMP1, TMC6, TMEM107, TMEM212, TMEM232, TMEM35A, TMEM59L, TMIGD3, TNFRSF19, TRAF4, TSC2, TSPAN13, TTN, TXNL1, TYRP1, UAP1L1, UBAC2, USP54, WDR59, WEE2,
WFDC13, WIPF2, WNK1, WWC2, WWP2, XPO4, YPEL4, ZC3HC1, ZMAT4, ZMYM1, ZNF205, ZNF267, ZNF296, ZNF316, ZNF382, ZNF598, ZNF670, ZNF683, ZNF836, ZNF841, ZP3, ZSCAN5A, ZSCAN5B, ZSCAN5C, ZSCAN5DP
